# CPC006 A375 6H-BRD-K41859756-10.0

Organism: Homo sapiens
Source: Enrichr library LINCS L1000 Chem Pert
Set type: genes differentially expressed after treatment with a drug or compound
Resource: https://clue.io/

Up-regulated or higher (66):
- CENPC (centromere protein C)
- JUN (Jun proto-oncogene, AP-1 transcription factor subunit)
- GLO1 (glyoxalase I)
- GADD45A (growth arrest and DNA damage inducible alpha)
- BATF (basic leucine zipper ATF-like transcription factor)
- APEH (acylaminoacyl-peptide hydrolase)
- DVL1 (dishevelled segment polarity protein 1)
- TMEM39B (transmembrane protein 39B)
- HSP90B1 (heat shock protein 90 beta family member 1)
- CCL25 (C-C motif chemokine ligand 25)
- ACP1 (acid phosphatase 1)
- PTK2B (protein tyrosine kinase 2 beta)
- DICER1 (dicer 1, ribonuclease III)
- CNTN1 (contactin 1)
- CNGB3 (cyclic nucleotide gated channel subunit beta 3)
- IAPP (islet amyloid polypeptide)
- FRS3 (fibroblast growth factor receptor substrate 3)
- GID8 (GID complex subunit 8 homolog)
- IL16 (interleukin 16)
- AMT (aminomethyltransferase)
- IARS1 (isoleucyl-tRNA synthetase 1)
- ACTN2 (actinin alpha 2)
- PRKAG2 (protein kinase AMP-activated non-catalytic subunit gamma 2)
- CFAP410 (cilia and flagella associated protein 410)
- GDI2 (GDP dissociation inhibitor 2)
- POLD4 (DNA polymerase delta 4, accessory subunit)
- ARHGEF3 (Rho guanine nucleotide exchange factor 3)
- MAIP1 (matrix AAA peptidase interacting protein 1)
- EPN2 (epsin 2)
- C2CD5 (C2 calcium dependent domain containing 5)
- PHGDH (phosphoglycerate dehydrogenase)
- ENSA (endosulfine alpha)
- DSG2 (desmoglein 2)
- ABAT (4-aminobutyrate aminotransferase)
- HLF (HLF transcription factor, PAR bZIP family member)
- C5 (complement C5)
- MTHFD2 (methylenetetrahydrofolate dehydrogenase (NADP+ dependent) 2, methenyltetrahydrofolate cyclohydrolase)
- BSPRY (B-box and SPRY domain containing)
- FBN1 (fibrillin 1)
- APOL5 (apolipoprotein L5)
- CHAF1B (chromatin assembly factor 1 subunit B)
- ACLY (ATP citrate lyase)
- CCDC144A (coiled-coil domain containing 144A)
- PLS1 (plastin 1)
- IGHM (immunoglobulin heavy constant mu)
- GNRHR (gonadotropin releasing hormone receptor)
- C1orf56 (chromosome 1 open reading frame 56)
- AURKA (aurora kinase A)
- CHST5 (carbohydrate sulfotransferase 5)
- STIMATE (STIM activating enhancer)
- APAF1 (apoptotic peptidase activating factor 1)
- SHB (SH2 domain containing adaptor protein B)
- AKR1C3 (aldo-keto reductase family 1 member C3)
- AMZ2 (archaelysin family metallopeptidase 2)
- GLOD4 (glyoxalase domain containing 4)
- POLG2 (DNA polymerase gamma 2, accessory subunit)
- ASRGL1 (asparaginase and isoaspartyl peptidase 1)
- TPM1 (tropomyosin 1)
- RPA2 (replication protein A2)
- ATG4B (autophagy related 4B cysteine peptidase)
- FNBP1 (formin binding protein 1)
- MNAT1 (MNAT1 component of CDK activating kinase)
- ZNF586 (zinc finger protein 586)
- MAPKAPK5-AS1 (MAPKAPK5 antisense RNA 1)
- EPAS1 (endothelial PAS domain protein 1)
- OSER1 (oxidative stress responsive serine rich 1)

Down-regulated or lower (19):
ADAMTS7, ADM, AICDA, APPBP2, ARHGEF17, CALU, CDC14B, CTNNAL1, CTRL, DYRK1A, EBP, HDAC6, IL4R, NTRK2, POP4, PPP1R7, RAC2, SNRPD3, ZNF83
